Gene set: BB-62-MS83_10uM
Species: Homo sapiens
Database: Harmonizome dataset NIBR DRUG-seq U2OS MoA Box Gene Expression Profiles
Description: Dose=10uM, (R)-3-Cyclopentyl-2-[4-(4-methyl-piperazine-1-sulfonyl)-phenyl]-N-(5-morpholin-4-yl-thiazolo[5,4-b]pyridin-2-yl)-propionamide targeting GCK (Novartis, 59463485)
Link: https://pubchem.ncbi.nlm.nih.gov/compound/59463485
Set type: drug perturbation
Association: gene-drug perturbation associations by differential expression of gene following drug perturbation
Measurement: gene expression by RNA-seq

Increased expression (21):
- FTL (ferritin light chain)
- LGALS1 (galectin 1)
- RPS5 (ribosomal protein S5)
- RPL18 (ribosomal protein L18)
- GPC1 (glypican 1)
- SSR4 (signal sequence receptor subunit 4)
- S100A6 (S100 calcium binding protein A6)
- ECI1 (enoyl-CoA delta isomerase 1)
- PHPT1 (phosphohistidine phosphatase 1)
- HSPB1 (heat shock protein family B (small) member 1)
- RPL28 (ribosomal protein L28)
- FAU (FAU ubiquitin like and ribosomal protein S30 fusion)
- SSC4D (scavenger receptor cysteine rich family member with 4 domains)
- MZT2B (mitotic spindle organizing protein 2B)
- NOL4 (nucleolar protein 4)
- PI15 (peptidase inhibitor 15)
- PHGDH (phosphoglycerate dehydrogenase)
- BLVRB (biliverdin reductase B)
- MAGED2 (MAGE family member D2)
- TIMP1 (TIMP metallopeptidase inhibitor 1)
- TMEM9 (transmembrane protein 9)

Decreased expression (22):
CMSS1 ACTG1 PDCD5 ORC6 COA1 TAF13 ERH TSPAN5 TPM1 VPS29 TRNAU1AP TUBA1C TMCO1 NBEAL1 CAPN2 DKC1 SMURF2 SVBP TTPAL NPPB EIF4G2 SRSF2
